Organism: Homo sapiens
Source: Enrichr library LINCS L1000 Chem Pert
Set type: genes differentially expressed after treatment with a drug or compound
Resource: https://clue.io/

Up-regulated or higher (103):
HOMER2 RGS9 POLR2B SLC17A2 SLC35E2A SMC1A PPCDC SERPINB13 STIMATE SLC29A1 ATP1A1 CFH EGFR SPPL2B CDHR1 SNAPC3 RGS5 MELK SLC30A10 SRC BTD PLXNA1 CEACAM21 ABO IGHM
ATG4B PODXL ERLIN1 AGO2 ADH5 PLSCR2 PPP1R14B HNF4G VIPAS39 SPINK2 RPAP1 TCP10L3 LONP2 MAGEB2 PLXNB1 FOXC2 POLR3F PLXDC1 C5 RPL18 SLC38A6 APEH ATP2B2 CTRB2 AASS
COPZ2 HSP90B1 CCL25 RFX1 SOD2 SSTR3 BTF3P11 PTK2B RNASEH2A PHKB PTMA LAP3 NSUN6 TAF4 PPWD1 NR4A2 CYP2R1 RFPL2 TBC1D1 FAH DTNB ZNF586 EPOR KERA DDX28
ARHGAP33 SLC27A3 APOE RIMS2 NREP SQLE MNAT1 CASP1 ARHGAP35 RITA1 BSPRY EN1 PRX NQO2 DICER1 LOXL2 SRGN POLG2 AMZ2 PHGDH SLC38A7 AKAP8L ANXA2P2 UBE3B UBAP2L
SRPK3 ADSS2 ARFGEF1

Down-regulated or lower (67):
ABHD6, AHR, ALDH9A1, ALDOA, ALG12, ALPL, ARF1, ASB1, ATG3, BABAM2, BCAT1, BHLHE40, BTN3A1, CACNB1, CALM1, CCDC33, CCDC40, CCL5, CD164, CDKN2D, CHIC2, CLDN18, CLEC1B, CNOT7, COPB2,
CTAG2, CTNNA1, CTRL, CTSD, DCAF6, DCP1A, DDX3X, DENR, DVL2, EFNA4, EGFR, EYA2, FASTKD2, GATA3, GCAT, GFPT1, GPC4, GPR161, GRK3, H2AC16, HCN2, HGF, HK1, KYAT3, LINC00574,
LINC01565, LPGAT1, LSR, MAPKAPK2, MTERF3, NGRN, NR1H2, NRAS, NUP133, OTUB1, OXCT1, PCM1, RECK, RUVBL1, SEC61A2, SNTB2, SPAG7

Set: CPC001 PC3 6H-z-leu3-vs-10.0
